Gene set: A549 CLEVUDINE 10UM 24H
Species: Homo sapiens
Database: Enrichr library Sciplex Drug Perturbation Signatures 2025
Set type: genes differentially expressed after treatment with a drug or compound
Resource: https://jaspar.elixir.no/

Up-regulated or higher (500):
HGD, FKBP4, RPL8, BLVRB, ABCG2, NCOR2, GANAB, LMAN2, UTRN, TMCC1, AKR1C3, PRMT1, GCNT2, SPICE1, DDX24, ROCK2, PTGR1, RPL37A, RPS20, MAGT1, SNRPD3, PAICS, CALU, ERC2, ATXN7L1,
NUCKS1, MSH3, RNGTT, PDLIM5, TXN2, NDUFB2, FAM120A, CANX, CTCF, NUCB1, CDC123, ATP1A4, OGA, SMARCA5, PLEC, YWHAB, TLN1, PCNT, ANXA7, PHB1, RPS5, TASOR2, TTC1, FLRT3, BLTP3B,
GAA, MYO1B, TOMM20, NPM1, HOMER2, EEF2, SUPT16H, PRR11, CLTC, PRKDC, RPS17, WWP1, SPTBN1, WDR72, CYBA, FBXO28, TIAL1, CLPTM1, RPLP2, CASK, RPL15, METTL2A, AKAP13, SDC1, CBX5,
GLYR1, NACA, TCF7L2, SLC12A2, ANK3, PRRC2B, UBN2, MYO10, RPLP0, S100A10, DHFR, MEIS3, CEP112, P4HB, FTH1, LRIF1, TRIM28, MRPL41, LCLAT1, ALDH3A1, PTGES3, LTN1, SLC16A5, UQCC3, TRAM1,
PFN1, RNPEP, ILF2, SOCS4, CAPN7, NUSAP1, ASPH, LMNB1, AATF, STIP1, CD24, KRT7, LIMCH1, CAMK2G, ATAD1, OGFOD1, BRIP1, ZNF367, NPEPPS, SMG1, EEF1A1, MIA2, USP21, NR3C1, FAM20B,
SAPCD2, KMT2C, PBX3, RPS4X, UBA52, UBB, ANGEL2, CORO1C, QSER1, ESYT1, RPL18A, SHISA5, KRT18, TICRR, GALNT10, CDC42BPB, LARS1, KIF11, RBL1, YEATS2, HSP90B1, TM4SF1, RPSA, GSTP1, TBX18,
RPS6, CAPNS1, MSN, CKAP5, TFDP2, NLN, GPC1, AFG2A, RPS7, MAP3K14, JKAMP, FNBP1L, DSPP, MTA3, TANC1, TMSB10, CENPB, MPZ, BARD1, RPL35A, MKI67, DKK1, HSPBP1, GM2A, GDE1,
TM4SF4, PPP4R3B, SFTPA2, ZNF292, RNF115, BAZ2B, COX4I1, MUSK, GPX2, EMC10, VWA8, PDIA6, KIF18B, ITGB1, LMNA, STIL, CTSD, MRPL19, DST, ABCB10, ACSL3, LAMC1, MGA, MRPL13, RPS15,
RPS8, EPHX1, ACACB, CAPZA1, BECN1, RBBP7, NUDT5, PRRC2C, LATS1, PPFIBP1, CCT2, NMT1, CALR, TM7SF3, TMEM131, UBP1, FASTKD1, RPL37, RPN2, PARD3, HNRNPA2B1, ELF3, EIF4B, ZNF638, SMC3,
ASPM, KRT81, SEC62, HSPA9, KCTD1, AURKB, SSR2, POLN, TAPBP, DTL, DIPK1A, AHCYL1, CLU, FTO, SLC1A5, AHNAK, PCYOX1, CD164, ACTN1, VPS45, ABCA1, RPS15A, SFT2D2, UBC, KIAA0930,
CDC42EP4, NCOA2, ANO6, ENOSF1, ALS2, BAZ1A, FLNB, TOP2A, HCFC1, RPL7, ACTR3, RPGRIP1L, MARCHF6, SIK3, UBXN4, RPP38, ABHD12, RBBP6, EIF5AL1, RPL27A, RPL38, GALNT15, LOXL2, EIF4G1, BOD1L1,
CD81, COX5B, TM9SF3, AREG, KAT6A, PPP2R1A, SYCP2, H2AX, FAF2, MYO18A, SIGMAR1, NUP107, ENO1, NDUFS1, ST3GAL2, RRBP1, G3BP1, MYDGF, WAC, SEC14L1, ACTR2, LY6E, RMND5B, EEPD1, HECTD1,
RPS16, PSMA5, GNB1, CLDN2, CA12, NR6A1, CENPF, RPS2, RPS24, STK24, CTSB, RNF213, CFH, ADD2, NIN, CHD4, YY1, ST8SIA4, BTAF1, TOR1AIP2, TP53, SAMD8, KRT8, RPLP1, MORC4,
ECT2, TMPO, PBX1, DIAPH1, PDIA4, HUWE1, COX8A, TANGO6, KTN1, TRIP4, RAB10, PDE7B, CPLX2, LEPROT, PKM, KMT2A, PPIB, RPS21, TMBIM6, GTF2H1, BSG, BUD23, SENP6, SUMF2, BASP1,
LNPEP, ARL4C, BPTF, NCAPD2, HP1BP3, FTL, DAND5, LRP10, ETV4, AHCTF1, ITPRID2, ARHGDIA, UBE3A, TSKU, ANKRD52, GLCE, POLR2L, AKR1B10, TBXAS1, PPP6R3, FADS2, DDX5, BRCA1, SMURF1, MCM6,
TUBB, DHX29, HNRNPUL1, CST3, TMED2, RPL32, IREB2, SRC, GLG1, RPL23A, CLSTN1, RTN4, TPI1, RPL29, PARN, PRPF40A, RPL27, HSPG2, UBL4A, TBC1D14, UBA1, PARP1, HACD3, PAIP2, GFOD2,
FIGN, MUC5AC, DPYSL2, RAD51C, AGR2, M6PR, PM20D1, SNX27, SLC67A1, ADAM9, PLCH1, RPS3, PABPC1, PDZD8, TACC1, IL18, RPL7A, PBK, RPL12, KDELR1, GABRB3, GTF3C1, TRPC1, GPATCH2, EMP2,
MRPS34, NPTN, XRCC5, P3H4, GPS2, MARCKS, F5, DNAJC2, FANCM, TPR, ANLN, ATAD2, MBNL1, DUSP4, ATP5F1A, EIF4G3, RPL28, ANP32A, DNMT1, SMIM44, BRD10, RBBP4, CEACAM6, SH3D19, DIAPH3,
BRWD3, EXOC6B, SLC38A10, UBAP1, RNASEH1, SFPQ, PTBP3, EPB41, HADHA, HSPH1, MYCBP2, ATP2B1, FGFR4, POTEF, SRRM2, ATP2A2, CD99L2, TAF15, PTPRF, PELP1, MDH2, LASP1, EEF2K, HSP90AB1, TPM3,
NRP1, ZNF251, TIMP2, BBX, XRCC6, ALG8, UBR4, RPL13A, MPG, SLC16A1, PSMD1, FOXM1, NDUFA12, S100A6, RNF130, HSPA5, HSPA4, WDFY3, GOLGB1, CENPP, HSP90AA1, RPS9, MAP3K13, CD151, KDM2A

Down-regulated or lower (500):
AAK1, AAMDC, AARS1, ABCC1, ABCC3, ABCC4, ABCD3, ABHD3, ABTB2, ACACA, ACBD6, ACTG1, ACTN4, ADAM17, ADGRA3, ADNP, AGAP1, AGFG1, AKAP10, AKR1C1, AKT3, ALCAM, ALDH3B1, ANK2, ANKRD17,
ANKRD28, ANTXR1, AOPEP, APP, AQR, ARFGEF3, ARHGAP12, ARHGAP26, ARHGAP5, ARHGEF28, ARIH1, ARL15, ARMH3, ASAP1, ATF7IP2, ATG4B, ATM, ATP8B1, ATXN2, AUTS2, BABAM2, BAIAP2L1, BAX, BCAS3, BCL2L1,
BCL2L13, BICC1, BIRC6, BMPR1B, BMPR2, C2CD5, C5, CAB39, CACNA2D1, CALCOCO2, CALD1, CAMK2D, CAPN2, CARNMT1, CCDC57, CCDC91, CCNT2, CCNY, CD109, CDC42BPA, CDH17, CDK19, CDK8, CDKAL1, CDS2,
CEP89, CEP95, CERS6, CFDP1, CHD3, CLASRP, CMIP, CMTM4, CNKSR3, CNOT10, CNTN1, CNTNAP3, CNTNAP3B, COG5, COL4A5, COL5A2, CP, CREB3L2, CREBBP, CRIM1, CRTC3, CSDE1, CSGALNACT1, CSTPP1, CUEDC1,
CUX1, CYP24A1, DAPK1, DCAF6, DCTN2, DCTN5, DDX27, DENND5B, DHDDS, DHX32, DIP2C, DMXL1, DNAAF9, DNAH14, DNAJC10, DNHD1, DNM1, DNMT3A, DNPEP, DOCK1, DOCK4, DOCK5, DYNC1H1, DYNC1LI2, DYRK1A,
EAPP, EEF1B2, EEIG1, EFNA5, EHBP1, EIF2AK2, EIF4A1, EIF4G2, ELF2, EPB41L1, EPS8, ERC1, ESYT2, ETNK1, EXOC4, EXOC5, EXT1, FAM13B, FAM168A, FAM168B, FANCC, FAT1, FBXL2, FBXL20, FBXO11,
FBXO17, FBXO22, FBXO42, FCGBP, FGD4, FGD6, FGFR1, FHIT, FMNL2, FN1, FOXP1, FRMD3, FUT8, GABPB1, GALNT11, GATAD2B, GBE1, GCLC, GGNBP2, GLIS3, GNAQ, GNB5, GPATCH1, GPATCH8, GPCPD1,
GRAMD1A, GRAMD1B, GRN, GTF2IRD1, GULP1, HERC2, HERC4, HNRNPC, IGF1R, IGF2BP3, INPP4A, INVS, IPO9, IQGAP2, ITFG1, ITGB5, JMJD1C, KANSL1, KANSL3, KIAA0232, KIAA1549, KIDINS220, KIF13A, KLF13, KLHL42,
KPNA6, LAMB1, LGSN, LIN52, LITAF, LPGAT1, LPP, LRCH3, LRMDA, LRP6, LRPPRC, LTBP1, LUC7L, LUC7L3, LURAP1L, MACROD2, MAML3, MAP2K5, MAP3K2, MAP7, MAPK14, MAPK8, MBD5, MCU, MDM2,
MED13, MED13L, MELTF, METTL16, MFHAS1, MFSD11, MGAT5, MIPOL1, MITF, MKLN1, MLPH, MON2, MORF4L2, MPZL1, MRTFA, MRTFB, MSH2, MSI2, MSL2, MTCH2, MTDH, MTMR3, MTUS1, MYADM, MYO6,
NBAS, NBEAL1, NCOA1, NCOA3, NCOA6, NEDD4, NF1, NFAT5, NFX1, NHSL1, NIPBL, NPAS2, NPLOC4, NQO1, NR1D2, NR4A1, NRG1, NTN4, NUMB, OPA3, OPHN1, OSBPL10, OSBPL9, PA2G4, PACS1,
PAFAH1B1, PAPPA, PARD3B, PATJ, PBRM1, PCBD2, PCCA, PCDHB16, PCED1B, PCNX2, PDE3A, PDE4D, PDE7A, PDE8A, PDS5A, PHACTR2, PHACTR4, PHC3, PHF21A, PHGDH, PHLPP1, PICALM, PIR, PKN2, PLA2G4A,
PLCB1, PLCB4, PLPP1, POLK, PPM1H, PPME1, PPP1R9A, PPP2R5A, PPP3CA, PPP4R1, PPP6R2, PRICKLE2, PRKCA, PRKCE, PRKD1, PRPF3, PRPF38B, PRR14L, PRTG, PSD3, PSMA4, PSME4, PSMF1, PTEN, PTPRJ,
PTPRK, PTPRM, PUM2, R3HDM1, RAB1A, RAB6A, RABGAP1L, RACK1, RAD51B, RAI14, RALGAPA1, RALGAPA2, RALGPS2, RALY, RAP1B, RAPH1, RARRES1, RBFOX3, RBM14-RBM4, RBM20, RBM23, RBM25, RBM39, RBMS2, RCOR1,
REPS1, RERE, REV1, RHPN2, RIOK3, RNF145, RORA, RPH3AL, RPL6, RPRD2, RPS6KA3, RPTOR, RSL24D1, RSRC1, RSU1, RUSC2, SAE1, SAMD4B, SBF2, SBNO2, SCN8A, SEMA3C, SEPTIN10, SEPTIN9, SERPINA2,
SETD5, SHANK2, SINHCAF, SIPA1L3, SKP1, SLC25A37, SLC39A11, SLC39A9, SLC45A4, SLC6A6, SLTM, SLX4IP, SMARCC1, SMG6, SMOX, SMURF2, SNRNP200, SNX14, SNX29, SOS1, SPAST, SPATA17, SPATS2, SPECC1, SPG11,
SPIDR, SPINT2, SPNS1, SPSB1, SQSTM1, SREK1, SRGAP1, SRPK1, SRPK2, SSH2, STX8, SUMF1, SVIL, SYNJ2, SYNRG, SYT1, SYT17, TACC2, TANC2, TAOK3, TBC1D8, TESC, TFCP2, TFPI, TFPI2,
TGFBR3, THADA, THRB, THSD4, THSD7A, TLN2, TMED3, TMEM117, TMEM44, TMEM50B, TNFSF15, TNNT1, TNRC6B, TNS3, TOGARAM1, TPM1, TRA2A, TRAK1, TRAPPC12, TRAPPC9, TRIM56, TRIO, TRMT61B, TRPC4AP, TRPM7,
TTC28, TTC3, TUT4, TXNRD1, UBA2, UBASH3B, UBE2E1, UBE2E2, UBE2R2, UBE4B, UBXN2A, UGGT1, ULK2, UNC13A, UNK, USP34, USP36, USP53, USP9X, VCP, VEZT, VMP1, VPS13B, VPS13C, VPS35,
VPS35L, VPS54, VSIG10, WDR26, WDR70, WNK1, WWC1, YAP1, YME1L1, YWHAQ, ZC3H14, ZFAND3, ZFP36L2, ZFR, ZMYM2, ZNF236, ZNF346, ZNF507, ZNF592, ZNF609, ZNF623, ZNF75A, ZNRF3, ZSWIM6, ZSWIM7
